Organism: Homo sapiens
Source: Harmonizome dataset Tahoe Therapeutics Tahoe 100M Perturbation Atlas
Set type: drug perturbation
Association: gene-drug perturbation associations by differential expression of gene following drug perturbation
Measurement: gene expression by RNA-seq

Increased expression (100):
SLC2A3, HSP90AB1, EIF4A2, CCNL1, PCBP2, ERRFI1, CPOX, TMEM41B, NDUFV2, FXR1, CLDND1, GJA1, ADAM17, HNRNPA1, KDM3A, NCAPD2, RRM2, GASK1B, NEK7, ITGB1, CKAP5, CHD1, EEF2, MYL6, ATP2C1,
ARHGAP12, GSK3B, PPP2R2A, HLA-A, ETNK1, TSC22D2, WDR43, PHC3, GPBP1, ADAM9, PUM2, NCKAP1, ZBTB11, ECT2, CASC3, SEC23A, EEF1G, UBA6, DHX15, HNRNPA3, TNPO1, CEP192, CXADR, CAND1, PLK2,
CAMTA1, TMEM39A, ARRDC3, IPO7, MARCHF6, PPP2R5E, RPL3, KDM6A, TCP1, TPM3, LRP6, ELP2, FAR1, HEATR1, PJA2, NUP58, PRKAR1A, RBPJ, MLLT10, ARL8B, PER1, RIMKLB, PRKCI, RPS6KB1, RPL4,
MATR3, RB1CC1, HSPA4, RPS12, SSRP1, CSDE1, WIPF2, RAB6A, SP3, PCMTD1, EIF5AL1, GDI2, PEG10, ANXA1, KMT2E, ARL5B, GABARAPL1, POLR2B, CEP70, HNRNPR, PHLDA1, PPP4R1, EEF1A1, CEP95, UBP1

Decreased expression (100):
NLGN1 SEMA3A GAPDH PCDH7 ROBO2 PDE4D EHBP1 HMGA2 LRRTM4 TMSB10 MMP12 DST ANKRD12 HSP90AA1 NAP1L1 RIMS2 SCD CELF2 TPT1 ACTG1 AHNAK IMMP2L PTMA MYL12B LPP
NHSL1 FTL SLC38A2 ZNF804A TRIO EDARADD TAS2R14 ZSWIM6 CMIP EXOC4 DPYD RASAL2 CUX1 BPTF H1-0 PITPNC1 RPS6 ANKS1B AGAP1 AKAP12 BABAM2 HMGA1 VIM HSPA5 MSRB3
IFIH1 DTNA NEBL RPL23 RNF213 YAP1 RABGAP1L MAP1B RAD51B RBMS3 CDH12 SRGAP1 TBC1D5 SMC4 RPL35A SMURF2 DLC1 ETV6 HMGB1 CUBN L3MBTL4 EGR1 AP3B1 IGF2BP2 SEMA3C
CSMD3 ERO1A PRKDC RPS19 RPL34 PARD3 INTS6 JMJD1C CCND1 FAF1 EIF4G3 CCDC88A RPL19 LRBA PACS1 VTI1A COMMD10 CCSER1 TFPI UBE2E2 ERBB4 SLC7A11 SPATS2 MAML3 PCNP

Gene list: Asciminib_A-427
Asciminib perturbation in A-427 cell line (Tahoe Therapeutics)
